Perturbed factor: PTBP1 (DataSet_02_144)
Organism: Homo sapiens
Source: KnockTF
Method: differential expression after knockdown or knockout of a transcription factor or cofactor; direction is not given

Most changed genes, in the source's order (500):
CACNA1C, GAS2, DNAH11, FRY, CHRFAM7A, CRYBG1, CDH8, RNASE4, ZNF80, CNTNAP4, PARVG, SOX13, DGKI, RPA4, PLN, LGSN, LOC440173, RBM46, N4BP2L1, ATP8B1, HAL, ABCC3, ZC3H12D, PEG3, AHR,
TMC4, DGKG, CLCN1, KLRK1, BACE2, SVIL, LAIR1, TMEM59L, PLA2G3, TG, PARP8, SLC9A9, DOCK5, CRIM1, CLVS2, ANGPT2, PPP1R3A, SH3RF2, VEGFD, GREB1, XAF1, STRA6, ZNF365, UGT2B15, AK5,
GCNT3, NLRP3, RASSF6, TNNC1, FRZB, MTUS1, FGL1, RIPK3, IL7R, ANG, SGCE, ATP6V1C2, TSPAN6, TMEM145, FCGR1A, EPB41L4A, LGI2, NKX3-1, SNORA44, ABCA12, DENND1C, VASH1, MYH7B, DPYSL3, NECAB1,
HUNK, ST14, AQP7, DNAH9, SLC9A7, UBASH3B, RTKN2, SECTM1, PIERCE1, TMOD4, CLUL1, PATJ, TRPM1, KLF7, CCDC154, SCNN1A, ODAPH, VNN2, JAML, COL4A6, CYP19A1, RIC3, AOX1, LIF, VRTN,
FBN3, SYN2, CLSTN2, ACTC1, TMEM151B, ALCAM, SLC1A2, F2RL1, PDGFD, ODAD3, LGALS13, ALB, FAM171B, LINC03040, KLHL4, SLC25A34, MDGA1, DBIL5P2, LOC100130950, SERPINB5, SLC16A4, ARAP2, LMCD1, F3, TEX101,
PARM1, LAMC1, LDB2, CXCL10, KCP, DNAH6, CAPN3, GDPD4, PRSS38, ANO2, SH3BP4, PARD6G, ZNF516, FAM138D, LOC284344, CLDND2, CCDC13, ASB15, CSRP3, MAL2, CAMK2N1, TRIM61, DNAH12, CES1P1, CALR3,
ETV2, CYP2E1, SLCO3A1, PTBP2, ARHGEF17, POPDC1, SMAD9, SLC5A12, RASEF, NLRC3, CACNA1E, DNAAF19, CATSPERB, HOXD8, WFS1, KLF2, CES1, DISP2, PPP4R4, DRD2, IFI16, AP1M2, IL21R, FOXP3, GABRG2,
IL13RA2, PKD1L2, NAV2, B3GNT8, DYDC2, MARVELD3, PCDHGB7, PDE2A, B3GNT3, ANKRD30A, LY6G6C, EYA2, GGT5, ATP8B4, NECTIN1, MIP, TNFSF13, RIMS2, CCDC149, KIRREL1, LOC440028, LGALS3, RPL23P8, LRP2, OLAH,
CMTM7, CNGA1, CHI3L2, TFAP2A, KLRC3, ITGA3, AQP9, NOTCH3, IL4I1, GPX1, TAS2R41, BMAL2, NRXN3, CCL26, MDGA2, PPFIA4, ABHD1, SLC25A27, DNAI4, ERMN, TUBG2, S1PR3, SPRR2D, ABLIM1, SEC14L2,
UACA, DDX4, TTN, SGCB, MUSTN1, OGDHL, SPOCK2, SYTL5, SOCS1, PGLYRP4, GCKR, TACC2, SERF1A, CMTM1, ADAMTSL3, DEPP1, CDK18, TSPAN5, C7orf33, CHST15, CALCRL, LRRC8C-DT, CDH23, IGFL2, H2BC14,
TUBB1, FMN1, SLC4A8, LIPA, ENDOU, RSPH10B, CPA2, TMEM71, CCBE1, FAT4, TMEM229B, TRIM73, ST6GALNAC3, IZUMO4, CUBN, RGL3, HLA-B, CRB1, SLC6A19, CKMT1A, CNTNAP2, PRAP1, VAV2, HSD17B3, TAS2R60,
SLC16A3, DES, SEMA3E, SSPOP, GRIP1, IGF1, C10orf71, PDGFB, KRT79, B4GALT6, TBC1D10C, ZAR1, ASB9, DTNA, C12orf75, PRF1, CD4, SLC4A9, HSD11B1, DPPA4, SLC30A2, SCN5A, KCND2, COX6B2, CCR7,
PTX3, LOC100128398, CLIP4, FPR3, CAMKV, MDH1B, SLC2A10, SHC2, SERPINB8, BOLL, TMPRSS11E, TRPC4, FRAS1, SEMA3D, GABRB1, STK32A, NSG2, NKPD1, MYL11, CLDN4, LOC100132215, SUGT1P3, ANKRD7, TMEM92, REN,
THPO, COBL, MOBP, SYNE1, NGEF, PTBP1, MFNG, GHRL, KLHL10, GDF2, SLC14A1, JSRP1, FRMD3, CRIP2, RSAD2, LHX3, KIAA1217, SLC39A12, MTNR1A, SH2D4B, GPC5, CACNA1H, PSG1, FAM114A1, CHD5,
H2BC20P, PIWIL2, CACNA2D2, RRN3P2, GADD45G, XDH, SLC22A11, PRDM11, CXADR, NRP1, NLRP11, CDS1, AFP, RNF125, RAB3A, ATP8A2, KCNE1, MPP2, PTGIR, CADPS2, HSD11B2, SPATA31H1, VEPH1, TIE1, AQP1,
RNF208, ANK2, POLN, FSIP1, ZNF880, SIGLEC10, MIIP, ATP1A2, LMO3, RGS17, ITGB8, NPR3, PROX1, KDR, FOXP2, PLCE1, DUSP6, UNC80, FAM50B, BMP3, PTPRN2, SLC5A11, CILP2, FZD6, SHOC1,
RSPH10B2, DSEL, SLC22A13, LRRN4CL, HEPHL1, COL6A2, SESN3, PRKN, IL40, PLA2G4C, AQP11, BAAT, PLEKHG6, TKTL2, SNORA71B, ZNF362, RBMS2, CCDC85A, RAP1GAP2, SULT1C4, PLAAT1, KLHL29, PANX2, FMNL2, PHETA2,
CALB1, CRISPLD1, PRICKLE1, LOC730102, CYTH4, TFAP2E, PDZK1IP1, RASL10A, JAG1, MARVELD2, HAS3, CDKN1A, APOC1P1, KCTD17, AGAP2, PIK3R5, CDHR4, DIPK1A, DSCR10, FGFR1, NOTCH2, SH3TC1, GPR174, NIBAN3, CYP27B1,
ITIH4, HSPA12A, TMTC1, FMOD, CYP26A1, TFAP2B, COL5A1, PLIN4, FJX1, PAG1, CLDN23, CTNNA2, GPR132, NAALADL2, GALNT3, GFPT2, FIBCD1, CHST5, MTTP, SH2D1B, PCBP3, C1QTNF12, ZNF781, PALM3, OLFM3,
EDA2R, SPATA6, REPS2, FCER1A, ARHGAP30, KIAA1671, PCDHGB4, LYPD4, SRCIN1, PKD1L3, MCAM, HBB, SCN9A, CYP2F1, HNF4A, PLEKHA7, PPIL6, TBC1D3C, ZNF385D, ELF3, DHH, ALDH1A1, PLD2, TBC1D16, SNX22
